# CRCGN009_HEPG2_24H:P03

Organism: Homo sapiens
Source: Harmonizome dataset Carcinogenome Chemical Perturbation Carcinogenicity Signatures
Set type: small molecule perturbation
Association: gene-small molecule perturbation associations by differential expression of gene following small molecule perturbation
Measurement: gene expression by L1000 assay

sorbic-acid 9.95 um perturbation at 24 h in HEPG2 (Carcinogenome)

Increased expression (91):
- GFOD1 (Gfo/Idh/MocA-like oxidoreductase domain containing 1)
- CBR3 (carbonyl reductase 3)
- MAP7 (microtubule associated protein 7)
- MEST (mesoderm specific transcript)
- CPSF4 (cleavage and polyadenylation specific factor 4)
- HDGFL3 (HDGF like 3)
- P4HTM (prolyl 4-hydroxylase, transmembrane)
- CCDC86 (coiled-coil domain containing 86)
- PLS1 (plastin 1)
- NNT (nicotinamide nucleotide transhydrogenase)
- CEMIP2 (cell migration inducing hyaluronidase 2)
- CARMIL1 (capping protein regulator and myosin 1 linker 1)
- LPAR2 (lysophosphatidic acid receptor 2)
- MLLT11 (MLLT11 transcription factor 7 cofactor)
- NUP133 (nucleoporin 133)
- RPS6KA1 (ribosomal protein S6 kinase A1)
- NT5DC2 (5'-nucleotidase domain containing 2)
- SRC (SRC proto-oncogene, non-receptor tyrosine kinase)
- CEBPZ (CCAAT enhancer binding protein zeta)
- CASC3 (CASC3 exon junction complex subunit)
- UBE3C (ubiquitin protein ligase E3C)
- RRS1 (regulator of ribosome synthesis 1)
- TRAP1 (TNF receptor associated protein 1)
- RFNG (RFNG O-fucosylpeptide 3-beta-N-acetylglucosaminyltransferase)
- COG2 (component of oligomeric golgi complex 2)
- AMDHD2 (amidohydrolase domain containing 2)
- CBR1 (carbonyl reductase 1)
- PCBD1 (pterin-4 alpha-carbinolamine dehydratase 1)
- MAPKAPK5 (MAPK activated protein kinase 5)
- HOOK2 (hook microtubule tethering protein 2)
- GPATCH8 (G-patch domain containing 8)
- NUDT9 (nudix hydrolase 9)
- ABHD4 (abhydrolase domain containing 4, N-acyl phospholipase B)
- GALE (UDP-galactose-4-epimerase)
- CIAO3 (cytosolic iron-sulfur assembly component 3)
- ST6GALNAC2 (ST6 N-acetylgalactosaminide alpha-2,6-sialyltransferase 2)
- NFIX (nuclear factor I X)
- DNAJB2 (DnaJ heat shock protein family (Hsp40) member B2)
- PLCB3 (phospholipase C beta 3)
- FIS1 (fission, mitochondrial 1)
- TIMM22 (translocase of inner mitochondrial membrane 22)
- PIK3R4 (phosphoinositide-3-kinase regulatory subunit 4)
- MELK (maternal embryonic leucine zipper kinase)
- PYCR1 (pyrroline-5-carboxylate reductase 1)
- GNA11 (G protein subunit alpha 11)
- MICALL1 (MICAL like 1)
- CTNNBIP1 (catenin beta interacting protein 1)
- DUSP14 (dual specificity phosphatase 14)
- CLPX (caseinolytic mitochondrial matrix peptidase chaperone subunit X)
- GDPD5 (glycerophosphodiester phosphodiesterase domain containing 5)
- PNKP (polynucleotide kinase 3'-phosphatase)
- UPF1 (UPF1 RNA helicase and ATPase)
- AARS1 (alanyl-tRNA synthetase 1)
- ZNF750 (zinc finger protein 750)
- CREB1 (cAMP responsive element binding protein 1)
- SLC25A4 (solute carrier family 25 member 4)
- NIT1 (nitrilase 1)
- ANO1 (anoctamin 1)
- ZNF274 (zinc finger protein 274)
- PSMD3 (proteasome 26S subunit, non-ATPase 3)
- WDR7 (WD repeat domain 7)
- NISCH (nischarin)
- PRKCD (protein kinase C delta)
- SMARCD2 (SWI/SNF related BAF chromatin remodeling complex subunit D2)
- PRSS8 (serine protease 8)
- CD151 (CD151 molecule (Raph blood group))
- ALAS1 (5'-aminolevulinate synthase 1)
- CDK6 (cyclin dependent kinase 6)
- BNIP3 (BCL2 interacting protein 3)
- SACM1L (SAC1 like phosphatidylinositide phosphatase)
- MMAB (metabolism of cobalamin associated B)
- STX1A (syntaxin 1A)
- POLR1A (RNA polymerase I subunit A)
- DKK2 (dickkopf Wnt signaling pathway inhibitor 2)
- EPB41L3 (erythrocyte membrane protein band 4.1 like 3)
- PPFIA4 (PPFI scaffold protein A4)
- CCP110 (centriolar coiled-coil protein 110)
- MBNL2 (muscleblind like splicing regulator 2)
- PRUNE1 (prune exopolyphosphatase 1)
- BLCAP (BLCAP apoptosis inducing factor)
- TYW2 (tRNA wybutosine-synthesizing protein 2)
- TBC1D9B (TBC1 domain family member 9B)
- POMGNT1 (protein O-linked mannose N-acetylglucosaminyltransferase 1 (beta 1,2-))
- FIG4 (FIG4 phosphoinositide 5-phosphatase)
- ZNF571 (zinc finger protein 571)
- SCARB1 (scavenger receptor class B member 1)
- E2F2 (E2F transcription factor 2)
- EGF (epidermal growth factor)
- SH3GLB2 (SH3 domain containing GRB2 like, endophilin B2)
- RALGDS (ral guanine nucleotide dissociation stimulator)
- HP1BP3 (heterochromatin protein 1 binding protein 3)

Decreased expression (93):
- HERPUD1 (homocysteine inducible ER protein with ubiquitin like domain 1)
- SCAND1 (SCAN domain containing 1)
- SLC35F2 (solute carrier family 35 member F2)
- ZW10 (zw10 kinetochore protein)
- CRYZ (crystallin zeta)
- CAB39 (calcium binding protein 39)
- IARS2 (isoleucyl-tRNA synthetase 2, mitochondrial)
- ADI1 (acireductone dioxygenase 1)
- MTFR1 (mitochondrial fission regulator 1)
- TM9SF3 (transmembrane 9 superfamily member 3)
- OXA1L (OXA1L mitochondrial inner membrane insertase)
- TCTN1 (tectonic family member 1)
- CDKN1B (cyclin dependent kinase inhibitor 1B)
- LSM6 (LSM6 homolog, U6 small nuclear RNA and mRNA degradation associated)
- CASP7 (caspase 7)
- CDC20 (cell division cycle 20)
- NGRN (neugrin, neurite outgrowth associated)
- CCNH (cyclin H)
- ENOPH1 (enolase-phosphatase 1)
- ELAC2 (elaC ribonuclease Z 2)
- NUP93 (nucleoporin 93)
- CNDP2 (carnosine dipeptidase 2)
- RNF167 (ring finger protein 167)
- LOC124907782 (dual specificity protein phosphatase 22)
- HAT1 (histone acetyltransferase 1)
- HYOU1 (hypoxia up-regulated 1)
- PKIG (cAMP-dependent protein kinase inhibitor gamma)
- PSMG1 (proteasome assembly chaperone 1)
- PLK1 (polo like kinase 1)
- DYNLT3 (dynein light chain Tctex-type 3)
- EAPP (E2F associated phosphoprotein)
- TM9SF2 (transmembrane 9 superfamily member 2)
- TBPL1 (TATA-box binding protein like 1)
- DECR1 (2,4-dienoyl-CoA reductase 1)
- CCNB2 (cyclin B2)
- PPP2R3C (protein phosphatase 2 regulatory subunit B''gamma)
- THAP11 (THAP domain containing 11)
- USP22 (ubiquitin specific peptidase 22)
- DSG2 (desmoglein 2)
- TOMM34 (translocase of outer mitochondrial membrane 34)
- CHMP4B (charged multivesicular body protein 4B)
- SMNDC1 (survival motor neuron domain containing 1)
- XPNPEP1 (X-prolyl aminopeptidase 1)
- SQOR (sulfide quinone oxidoreductase)
- SDHB (succinate dehydrogenase complex iron sulfur subunit B)
- GTPBP8 (GTP binding protein 8)
- DDIT4 (DNA damage inducible transcript 4)
- PRCP (prolylcarboxypeptidase)
- CSK (C-terminal Src kinase)
- ELOVL6 (ELOVL fatty acid elongase 6)
- EBNA1BP2 (EBNA1 binding protein 2)
- VAT1 (vesicle amine transport 1)
- HSPA1A (heat shock protein family A (Hsp70) member 1A)
- ANXA7 (annexin A7)
- SARAF (store-operated calcium entry associated regulatory factor)
- IGFLR1 (IGF like family receptor 1)
- CDK4 (cyclin dependent kinase 4)
- PRRG1 (proline rich and Gla domain 1)
- ZNF586 (zinc finger protein 586)
- RNASE7 (ribonuclease A family member 7)
- EDEM1 (ER degradation enhancing alpha-mannosidase like protein 1)
- IGF2BP2 (insulin like growth factor 2 mRNA binding protein 2)
- MAPK12 (mitogen-activated protein kinase 12)
- GOLT1B (golgi transport 1B)
- HACD3 (3-hydroxyacyl-CoA dehydratase 3)
- KDM3A (lysine demethylase 3A)
- DCK (deoxycytidine kinase)
- RPN1 (ribophorin I)
- ISOC1 (isochorismatase domain containing 1)
- HSD17B11 (hydroxysteroid 17-beta dehydrogenase 11)
- UBQLN2 (ubiquilin 2)
- SOAT2 (sterol O-acyltransferase 2)
- BLMH (bleomycin hydrolase)
- FBXL12 (F-box and leucine rich repeat protein 12)
- LPGAT1 (lysophosphatidylglycerol acyltransferase 1)
- TIMM9 (translocase of inner mitochondrial membrane 9)
- EVI2A (ecotropic viral integration site 2A)
- AGL (amylo-alpha-1,6-glucosidase and 4-alpha-glucanotransferase)
- PSME1 (proteasome activator subunit 1)
- NOLC1 (nucleolar and coiled-body phosphoprotein 1)
- WARS2 (tryptophanyl tRNA synthetase 2, mitochondrial)
- ARID5B (AT-rich interaction domain 5B)
- CGRRF1 (cell growth regulator with ring finger domain 1)
- MYL9 (myosin light chain 9)
- PTPN1 (protein tyrosine phosphatase non-receptor type 1)
- ALG5 (ALG5 dolichyl-phosphate beta-glucosyltransferase)
- ZZZ3 (zinc finger ZZ-type containing 3)
- ATIC (5-aminoimidazole-4-carboxamide ribonucleotide formyltransferase/IMP cyclohydrolase)
- ACAA1 (acetyl-CoA acyltransferase 1)
- CPNE1 (copine 1)
- ENY2 (ENY2 transcription and export complex 2 subunit)
- NDUFB5 (NADH:ubiquinone oxidoreductase subunit B5)
- NR2F6 (nuclear receptor subfamily 2 group F member 6)
